# CPC014 A375 6H-hy-11005-10.0

Organism: Homo sapiens
Source: Enrichr library LINCS L1000 Chem Pert
Set type: genes differentially expressed after treatment with a drug or compound
Resource: https://clue.io/

Up-regulated or higher (51):
ABCC6, ADH5, ADIPOR2, AKR1C3, ANKRD10, ANXA2P1, ANXA2P2, ASRGL1, BAG3, BTD, CCHCR1, CD44, CGA, CHD5, COIL, DEFB1, DIPK2B, ELAC2, ESR1, FZD1, GAPDH, GMFB, GOLGA1, GRID2, HTR3A,
IFT122, ITCH, KNG1, KPNB1, LEPR, LSM14A, MAP2K2, MARS1, MEIS3P1, NBR1, NCR3, NR0B1, NR0B2, NUP85, PDGFRA, PKP3, PLEKHH3, PRAF2, PRX, PSEN1, PTN, SQLE, STK10, SYNRG, TNFRSF25,
ZNF329

Down-regulated or lower (44):
GLP2R CLCN7 NOX4 GNB5 GJB3 CHD8 FOXJ1 ATP6V1C1 ABHD6 ZSCAN2 PAPPA2 CDHR5 BAX DOCK9 CALU HAO1 CAPN10 ZSCAN18 ZNHIT2 GATA3 CCR9 GJB5 MELK FPR1 TRIB1
CCT5 ZNF79 BHMT ZNHIT6 FOXG1 CHRD DDX19A YJU2 IL1B AKR1C1 BCAT1 ZNF783 PLSCR1 ZSCAN5A ZMYM2 HSPH1 AMBN CIB2 ZMIZ1
